Organism: Mus musculus
Source: Enrichr library RNAseq Automatic GEO Signatures Mouse
Set type: genes differentially expressed between conditions of a GEO RNA-seq study

Up-regulated or higher (250):
Herc1, AI464131, Casp3, Mthfd2, Spint2, Nod1, Trh, Erbb3, Sumo3, Fasn, Aoah, E2f4, Esrp1, Mitf, Etnk1, Tubb2b, Smagp, Atm, Get3, Eps8, Nfu1, Ddx39a, Tcl1, Il17rd, Dgka,
Rnf19b, Wnk1, Jade2, Palm3, Pdzd4, Nutf2-ps1, Isy1, Arvcf, Prlr, Myh9, Tet1, Tcea3, Tln1, Ubr5, Macf1, Aldh1l1, Calu, Kat6a, Limk2, Vdac3, Ptms, Lin28a, Tarbp1, St8sia1, Syne2,
Trim27, Tes, Upf1, Lama1, Nav1, Has3, Csnk1e, Pcm1, Mki67, Kank1, Aars1, Adgrg1, Arhgef16, Foxh1, Cyp1a1, Lasp1, Zfp704, Apela, Pdk1, Urb2, Mau2, Slc39a14, Rab8a, Dsp, Kifc3,
Ckap2, Fnta, Cdca7l, Hmces, Haus8, Rab27a, Htt, Tuba4a, Dst, Rnf213, Rab11fip5, Spry4, Arhgef18, Cpe, Map2k7, Cmas, GM21962, Ipo8, Notch1, Crip1, Unc5b, Wfdc2, Arhgap45, Niban2, Herc2,
Grtp1, Inpp5d, Itgb7, Cdh1, Brk1, Hk2, Trrap, Usp24, Pdpn, Tgm1, Arpc4, Rbm34, Alms1, Ddhd2, Vps13d, Nes, Glipr2, Birc6, Sf3b3, Cmtm4, Ciapin1, Gpa33, Lamc2, Grin1, Notch2,
Amotl2, Mcm5, Cplane1, Mcm2, Nup210, Dtx1, Gatad2a, Vac14, Ankrd10, Sptan1, Ap1m2, Tspan15, Trim44, Cenpf, Ubr4, Emb, Rpl13, Setd5, Plec, Gpt2, Sparc, Tnks, Eogt, Gfpt1, Copg1,
Erc1, Sec61a1, Cldn6, Plxna1, Atp2a3, Cltb, Otud4, Brca2, Klhdc4, Tfdp1, Smg1, Ahnak, Bst2, Usp38, Kdm5a, Socs2, Ptpn3, Slc7a5, Rfwd3, Abca7, Kars1, Epcam, Gm10053, Mdn1, Def8,
Setx, Syde2, Fsd1l, Cog2, Sbno2, Ints13, Tcf25, Mob1a, Tubb3, Snd1, Tead4, Itpr3, Uba52, B4galnt3, Khdc3, Lamb2, Usp10, Pik3cd, Rab11fip1, Lrp1, Myo9b, Sipa1l2, Ubn2, Crmp1, Irak2,
Abca1, Glis2, Polr1a, Dync1h1, Hook2, Trim2, Epha4, Srrm2, Colgalt1, Rbm28, Fat1, Map1lc3b, Pcolce, Cdh3, Ldhb, Rnf166, Adgrl1, Cnot1, Zc3h18, Mcam, Trnt1, Sh3tc1, Exoc3l2, Mtus1, Dnmt3l,
Huwe1, Nup205, Nacc1, Hmgxb4, C2cd5, Mtmr7, Gpx2, Rbmxl1, Ildr1, Hcfc1, Peg3, Jak3, Cdt1, Zfp42, Jakmip1, Plekha2, Slc3a2, Resf1, Sdc4, Strap, Ddx19b, Mcf2l, Cbx3, Mdk, Wwc1

Down-regulated or lower (250):
1700024B05Rik, 2210409E12Rik, A2m, Abcb1b, Abtb3, Acacb, Accsl, Acox3, Acsf2, Adgra3, Akt3, Alcam, Ankrd35, Ano3, Apba2, App, Armh4, Atp2b4, Atp6v1a, Atp8b2, Basp1, BC064078, Bcas3, Bcat1, Bche,
Bex4, Bin1, Bmal2, Bpnt2, Btg1, Btg3, Ca8, Cask, Ccdc107, Ccdc85a, Ccnd1, Cd59a, Cdc14a, Cdh2, Cdkl4, Cds2, Cfp, Chka, Cisd3, Cited2, Coil, Colec12, Cpvl, Crabp1, Creb5,
Crispld1, Ctbp2, Ctsl, Cxadr, Cyp7b1, D630039A03Rik, Dcaf12l1, Ddx3y, Dglucy, Dner, Dpp6, Eif2s3y, Eif4a-ps4, Enah, Ephx2, Ets2, F2r, Fabp5, Fat2, Fermt1, Fetub, Fkbp6, Flt4, Foxn4, Frmd4a,
Frmd6, Frrs1l, Fst, Fstl1, Gabbr1, Gdpd3, Gja1, Gldc, Gli2, Glrx, Gm11427, Gm13230, Gm9732, GM9864, Gng2, Gpc1, Gprc5b, Grb10, Gstm1, Gsto1, Gstp1, H1f0, H1f6, H2-M5, H2-T5,
H2-T7, H2bc26, H2bc27, Heph, Hes1, Hhip, Id4, Igfbp2, Iqcg, Irf2bpl, Itpka, Jam2, Kif1a, Kif5c, Klhl13, Laptm4b, Laptm5, Ldha, Lipa, Loxl4, Lrig3, Lrrc15, Ly75, Fez1, Meioc,
Mep1b, Mfsd1, Mid1ip1, Mmp16, Mok, Msc, Mthfd2l, Myo6, Ncam1, Nefl, Nefm, Nfatc4, Nid1, Nkx1-2, Nkx6-3, Nlrp4f, Noct, Nopchap1, Notum, Nrp2, Ntn1, Nup62cl, Nxf3, Oat, Ooep,
Otx2, P4ha1, Pclaf, Pcsk1, Pcsk6, Pcyt1b, Pdcd4, Pde3b, Pdgfc, Pdzrn3, Pdzrn4, Peg10, Pgrmc1, Pirt, Pla2g4a, Plch1, Pls3, Pnma5, Pnpt1, Pou3f2, Pros1, Prps1, Prrc1, Prxl2a, Ptbp2,
Pter, Ptgs2, Rab3gap1, Rbmxl2, Rcbtb2, Reep1, Rhox5, Rims1, Rmc1, Rnf130, Rps6ka2, Rrm2b, S1pr1, Saa3, Schip1, Scpep1, Sdc3, Sec14l1, Selenoi, Septin1, Serinc3, Serpina3m, Sfi1, Sfmbt2, Sgce,
Spp1, Slc16a1, Slc16a3, Slc24a5, Slc25a12, Slc30a1, Slc30a3, Slc38a4, Slc38a6, Slc49a4, Slit3, Smoc1, Socs3, Sod2, Sohlh2, Sorl1, Sox21, Spats2l, Stc2, Stmn2, Syce1, Tbc1d16, Tcaf1, Tdrp, Tek,
Tet2, Tex13b, Tex19.1, Tiam2, Tmem117, Tmem47, Tnfrsf19, Tro, Trpa1, Trpc6, Trpm1, Ubd, Ugdh, Ugt8a, Unc13b, Uty, Wls, Xlr3a, Xlr3b, Xlr4a, Zfp229, Zfp521, Zfp57, Zfp982, Zfp985

Set: Midac Neurodevelopmental Neurite Outgrowth GSE131060 4
Study: GSE131060
